ARID3B KO MOUSE GSE62069 CREEDSID GENE 2591 DOWN
Mus musculus (genes given as human orthologs), ChEA3 benchmark signatures

Content: genes that go down after a single transcription factor is knocked out, knocked down or overexpressed (GEO study)

Genes (205):
PAPPA2, SPACA1, ARPP21, ARG2, OTOR, OLIG3, CHIT1, PCP4, CRYGN, ATP13A4, NOSTRIN, CRHBP, HNMT, AOX1, RSPO3, ARID3B, DBH, MT-ND4, AGBL4, CCL21, PPCDC, PIK3R3, DMRT2, MSC, DHRS4,
RND2, ELFN2, PPP5C, NPM3, SLFN12L, KCTD12, MAB21L1, MSRB2, TLCD4, GDF2, MYOT, UPK3A, GPR37, PLB1, DHRS7C, JAML, FITM1, SYCP2L, RNF212, SLC25A35, AP3B2, INSC, AARS1, NEUROG1, OPRK1,
CD5, TAL2, RFX6, KCNMB2, SHH, RIIAD1, NDP, ACVR1C, FKBP11, MYB, PKP1, B3GALT1, WNT2B, LACTB, EFHD1, SAA1, DPYSL4, AVP, MMP25, FAM162B, MT-ND3, VGLL2, MT-CYB, CKMT2, SRRM4,
INSM1, GPR84, GPRIN3, RAB19, REC8, CXCL13, MT-ATP8, ASCL4, TSPAN8, P2RY14, FZD9, SLC1A1, NKX6-1, RIPPLY3, SLC9A9, RAB20, LAMC3, DNAJC5B, NKX1-2, THY1, SDS, FAM43B, CAPN3, GABRB3, CALHM2,
C2CD4B, SLC25A43, CRYBB2, NDUFAF2, ACYP2, CCL13, SLC22A1, TGM5, HEYL, CCNE1, IL17B, SCD, PCDHAC2, LHX8, NETO2, PHACTR3, CCL17, MT-ND5, CSNK2A2, RSPO2, CDH24, TOGARAM2, LTK, SLITRK6, TRIL,
IDO2, RPS27A, PPP1R36, FKBP6, TMPRSS6, TRA2B, PIH1D2, SCML4, SLC7A14, OPTC, APOC4, AKR1B10, HS3ST2, JAKMIP2, TMPRSS5, DIO2, HSPB3, BAALC, MT-ND4L, POU2AF3, GSG1, SNX7, DCUN1D4, IVNS1ABP, IQCF5,
MFSD2A, ACSL6, LRRC55, GPR143, ITIH4, FOXF2, ROPN1, PIK3C2G, MGP, MT-ATP6, UNC45B, MT-CO3, TAFA1, TRAPPC2, TMEM25, TMEM232, NEUROG3, FGL2, NLRP12, MAGEE2, MUCL3, UGT8, CD300E, FEZ1, NEUROD1,
GPR22, NUP210L, MAT1A, NEUROG2, CAV3, IHH, FGF7, HJV, MOV10L1, KRT5, NHLH2, TIMM22, CIB3, CHCHD2, TLX2, PNLIPRP1, ODF4, BTBD17, PRSS16, CYTL1, GBX1, IL13RA1, HSD11B2, TM4SF1, BCL2L14,
LRTM1, SCN4B, KRT36, MYL11, TAGLN3
